CPC004 PC3 24H-doxorubicin-10.0
Homo sapiens, Enrichr library LINCS L1000 Chem Pert

Set type: genes differentially expressed after treatment with a drug or compound
Resource: https://clue.io/

Up-regulated or higher (164):
KAT7, IGFALS, PRDM5, RENBP, INTS9, PATJ, NR4A3, MPZL1, SYNRG, IFT122, COX7C, RPA1, ARHGAP19, PIP, DTNA, CALU, XK, NPFFR1, CPD, FOXM1, MAB21L1, NPEPL1, CDKL3, KIF22, LETM1,
KCNA3, AGER, PNLIPRP2, MT1G, FAM234B, DTX2, IL17RC, EI24, PAX4, CCNC, P2RY14, WFDC8, DYNC1LI2, PPP2R5D, KCND3, TIMP3, WNT7A, OCEL1, LONP2, F3, NOX5, LOXL2, ULK2, IGF2R, PPFIBP2,
MARS1, NUDT18, GJD2, HSPA1L, ATOSB, IFNW1, NCR3, NRXN2, HTR5A, COPS7B, PRAMEF11, NPTN, PPIA, ATXN1, REEP4, KLK13, TBC1D1, MLNR, NBR1, NPY, ITCH, GSAP, SHTN1, IVD, HUS1,
POU3F2, P2RY2, OR10J1, CGA, PRR14, KCNJ3, SERPINB13, LDLRAP1, NOX1, MPP3, WSB2, HSPG2, CASP1, HUNK, TANK, KHDRBS3, NFKBIB, CHML, PRKX, NR0B2, PRPSAP2, NRF1, RELB, COPS8, TJAP1,
RREB1, LIMCH1, ARHGAP22, DKFZP434A062, ZBTB24, MEIS3P1, TAF6, IL12A, FERMT2, SEC63, PTMA, NPAS1, IGF1R, PIP4K2A, ANK1, TCF3, PPP1R14B, FLJ42627, NQO2, RETSAT, PDGFRA, PARD3, MIS18A, IFNA16, COCH,
IDH3G, TM4SF1, ABCE1, NPR2, PIGF, NR0B1, HAVCR1, PKLR, NPR3, PGGT1B, PLCE1, TCP11L1, TAPBPL, WSB1, NOX4, JMJD7, BAG3, POLR2I, IQGAP1, LOC145678, KCNJ12, OGT, ADARB1, CEP76, VEGFA,
MYCBP2, PTN, TM9SF1, IBTK, MSX1, LHCGR, L1CAM, NPHP4, WDR59, NEUROD6, PRX, IDH3A, NPAS2, ATP6V0E1

Down-regulated or lower (154):
ABCD2, ABCF1, ABHD2, ACSBG1, ACTB, ADAMTS2, ADGRE5, AKR1C1, AMACR, AMDHD2, ANKRD55, AOPEP, AP1M2, AP3S2, APOC4, AQP1, ARHGAP25, ARID5B, ARIH2, ASGR2, ATP6V1D, ATPAF2, ATXN7L1, AURKA, BABAM2,
BAHD1, BHLHE40, BNIP3L, BRCA2, BRD3, BRD4, BTC, BTG3, C8A, CALM1, CAMK1G, CANX, CAPNS1, CAPRIN1, CARMIL1, CASP3, CCL18, CCL5, CCN2, CCND3, CCT8, CD59, CD84, CD86, CDKL5,
CEBPE, CEP135, CEP83, CFLAR, CHI3L1, CHIC2, CIAO3, CIB2, CLDN7, CLXN, CNOT4, CNOT6, CNTLN, CNTN5, COL8A1, COMMD4, COPS7A, CRIPT, CROCC, CYLD, CYTL1, DAXX, DCAF6, DDX19A, DDX3X,
DENND1A, DEPDC5, DHRS12, DHRS2, DIAPH1, DMAC2, DNAH3, DNAJA3, DNASE1L1, DOC2B, DUS2, EAF2, EED, EEF1D, EHMT1, ELF5, EML3, ENTPD1, ESPL1, ESRRA, ESRRG, ESS2, EXOSC8, FAM163A, FAM3A,
FGFR2, FH, FZD1, GABRA4, GBX2, GGTLC2, GJB1, GNPDA1, GOLGA7, GRIN2C, H4C4, HADHB, HCN2, HDGFL3, HEBP1, HIKESHI, HIP1R, HROB, HTR3B, IARS2, ICAM1, IQGAP1, JADE2, JMJD6, KIF14,
KLHL21, LYRM1, MAPKAPK2, METRN, MYL9, NELFB, NUS1P3, PCM1, PHGDH, PSMD2, PUM2, QTMAN, RECK, RHOV, RXYLT1, SGCB, SH3BP5, SKIC2, SLC25A14, SMNDC1, SQOR, STAT5B, TCERG1, TFDP1, TMCO1,
TOR4A, YJU2, ZNF586, ZNF862
